Organism: Homo sapiens
Source: Harmonizome dataset Tahoe Therapeutics Tahoe 100M Perturbation Atlas
Set type: drug perturbation
Association: gene-drug perturbation associations by differential expression of gene following drug perturbation
Measurement: gene expression by RNA-seq

Increased expression (100):
HSP90AB1, HSP90AA1, TRIO, POTEF, RHOBTB3, CENPF, HSPA5, GBE1, HDAC9, SQSTM1, RPL23, PALM2AKAP2, RPL12, LDHA, PLOD2, RPL37A, HSPD1, RACK1, RPS3, EIF1, NPM1, LOC102724023, RPLP2, FOSL1, ETS1,
RPS19, RPLP1, HSP90B1, TNFAIP3, BHLHE40, EZR, EEF2, SON, RPL26, RPS6, YWHAZ, RPS8, DSPP, HIVEP2, ERBIN, KLF10, ALCAM, TMSB4X, RPL19, TLE4, RPL28, ENO1, RPS17, KLF6, RPL36,
HNRNPH1, RPS12, RPL35, CALM2, RND3, ANKRD1, ABL2, B2M, GPRC5A, SEPTIN7, IFITM3, MSN, LGALS1, RPL31, STAT1, DDIT4, YWHAG, SERTAD2, S100A11, OR51B5, FLNA, RPS27, RPL32, IPO7, SEC61G,
RPS16, ANKRD11, YBX1, CDH2, PRRC2C, RPS14, RPS23, RPL27, PPARD, RPL9, PRKAG2, JPT1, KLF7, TOP2A, NAP1L1, NUAK2, FTL, HNRNPA2B1, RPS27A, LIMCH1, EIF3A, ACTN1, SMAD3, MDM2, RPL11

Decreased expression (100):
- IGFBP3 (insulin like growth factor binding protein 3)
- PLAT (plasminogen activator, tissue type)
- VIM (vimentin)
- LOX (lysyl oxidase)
- SPARC (secreted protein acidic and cysteine rich)
- COL8A1 (collagen type VIII alpha 1 chain)
- FBN1 (fibrillin 1)
- ADAMTS6 (ADAM metallopeptidase with thrombospondin type 1 motif 6)
- AKAP12 (A-kinase anchoring protein 12)
- COL1A2 (collagen type I alpha 2 chain)
- SERPINE1 (serpin family E member 1)
- LOXL2 (lysyl oxidase like 2)
- ZBTB20 (zinc finger and BTB domain containing 20)
- PSD3 (pleckstrin and Sec7 domain containing 3)
- COL5A2 (collagen type V alpha 2 chain)
- PODXL (podocalyxin like)
- SEMA5A (semaphorin 5A)
- NAV1 (neuron navigator 1)
- COL5A1 (collagen type V alpha 1 chain)
- SOD2 (superoxide dismutase 2)
- ABI3BP (ABI family member 3 binding protein)
- PRSS23 (serine protease 23)
- AUTS2 (activator of transcription and developmental regulator AUTS2)
- ABCA1 (ATP binding cassette subfamily A member 1)
- TFPI (tissue factor pathway inhibitor)
- HLA-B (major histocompatibility complex, class I, B)
- ZC3HAV1 (zinc finger CCCH-type containing, antiviral 1)
- FRMD4A (FERM domain containing 4A)
- FN1 (fibronectin 1)
- PDE4D (phosphodiesterase 4D)
- MAP4K4 (mitogen-activated protein kinase kinase kinase kinase 4)
- SUCNR1 (succinate receptor 1)
- KCNQ5 (potassium voltage-gated channel subfamily Q member 5)
- GLIS3 (GLIS family zinc finger 3)
- SLC5A3 (solute carrier family 5 member 3)
- CD99 (CD99 molecule (Xg blood group))
- P4HA2 (prolyl 4-hydroxylase subunit alpha 2)
- MRPS6 (mitochondrial ribosomal protein S6)
- UBC (ubiquitin C)
- MAP4 (microtubule associated protein 4)
- SERPINE2 (serpin family E member 2)
- DST (dystonin)
- SLC39A11 (solute carrier family 39 member 11)
- IQGAP1 (IQ motif containing GTPase activating protein 1)
- JAZF1 (JAZF zinc finger 1)
- NHS (NHS actin remodeling regulator)
- AKT3 (AKT serine/threonine kinase 3)
- STC1 (stanniocalcin 1)
- CANX (calnexin)
- PHLDA1 (pleckstrin homology like domain family A member 1)
- P4HA1 (prolyl 4-hydroxylase subunit alpha 1)
- MYADM (myeloid associated differentiation marker)
- DHRSX (dehydrogenase/reductase X-linked)
- MX2 (MX dynamin like GTPase 2)
- OGA (O-GlcNAcase)
- TMSB10 (thymosin beta 10)
- FBXL7 (F-box and leucine rich repeat protein 7)
- ARL15 (ARF like GTPase 15)
- GPC6 (glypican 6)
- DKK3 (dickkopf Wnt signaling pathway inhibitor 3)
- DPYSL3 (dihydropyrimidinase like 3)
- RSAD2 (radical S-adenosyl methionine domain containing 2)
- CUX1 (cut like homeobox 1)
- SPAG9 (sperm associated antigen 9)
- HIP1 (huntingtin interacting protein 1)
- ASPH (aspartate beta-hydroxylase)
- IFIT2 (interferon induced protein with tetratricopeptide repeats 2)
- RTN4 (reticulon 4)
- ARL4C (ARF like GTPase 4C)
- CEP170 (centrosomal protein 170)
- PDIA3 (protein disulfide isomerase family A member 3)
- RBMS3 (RNA binding motif single stranded interacting protein 3)
- WARS1 (tryptophanyl-tRNA synthetase 1)
- COL6A1 (collagen type VI alpha 1 chain)
- FNDC3B (fibronectin type III domain containing 3B)
- SLC38A1 (solute carrier family 38 member 1)
- WWTR1 (WW domain containing transcription regulator 1)
- PGK1 (phosphoglycerate kinase 1)
- SRPK2 (SRSF protein kinase 2)
- CTSB (cathepsin B)
- NCOR2 (nuclear receptor corepressor 2)
- TIMP2 (TIMP metallopeptidase inhibitor 2)
- DIRAS3 (DIRAS family GTPase 3)
- KIFAP3 (kinesin associated protein 3)
- MT2A (metallothionein 2A)
- MEIS2 (Meis homeobox 2)
- RPS6KC1 (ribosomal protein S6 kinase C1)
- PXDN (peroxidasin)
- MT1X (metallothionein 1X)
- MARCKS (myristoylated alanine rich protein kinase C substrate)
- SP3 (Sp3 transcription factor)
- HIVEP3 (HIVEP zinc finger 3)
- PARD3 (par-3 family cell polarity regulator)
- ITGA2 (integrin subunit alpha 2)
- ANKRD10 (ankyrin repeat domain 10)
- MMP12 (matrix metallopeptidase 12)
- CDH13 (cadherin 13)
- AHNAK (AHNAK nucleoprotein)
- ANKIB1 (ankyrin repeat and IBR domain containing 1)
- NRP1 (neuropilin 1)

Gene set: Bentamapimod_A-172
Bentamapimod perturbation in A-172 cell line (Tahoe Therapeutics)
